Gene set: LJP007 HCC515 24H-PD-0325901-0.37
Species: Homo sapiens
Database: Enrichr library LINCS L1000 Chem Pert
Set type: genes differentially expressed after treatment with a drug or compound
Resource: https://clue.io/

Up-regulated or higher (50):
- ALDH3B1 (aldehyde dehydrogenase 3 family member B1)
- ANXA6 (annexin A6)
- CAPN1 (calpain 1)
- CAV1 (caveolin 1)
- CFB (complement factor B)
- CITED2 (Cbp/p300 interacting transactivator with ED-rich tail 2)
- CYB5A (cytochrome b5 type A)
- DDX17 (DEAD-box helicase 17)
- DDX3Y (DEAD-box helicase 3 Y-linked)
- DEFB1 (defensin beta 1)
- EHD3 (EH domain containing 3)
- EIF1AY (eukaryotic translation initiation factor 1A Y-linked)
- FGG (fibrinogen gamma chain)
- FOSL2 (FOS like 2, AP-1 transcription factor subunit)
- FXYD2 (FXYD domain containing ion transport regulator 2)
- FXYD3 (FXYD domain containing ion transport regulator 3)
- GJA1 (gap junction protein alpha 1)
- HLA-DQA1 (major histocompatibility complex, class II, DQ alpha 1)
- HMOX1 (heme oxygenase 1)
- HSPB1 (heat shock protein family B (small) member 1)
- HSPB8 (heat shock protein family B (small) member 8)
- IFITM3 (interferon induced transmembrane protein 3)
- KDM5D (lysine demethylase 5D)
- KRT19 (keratin 19)
- MAGED2 (MAGE family member D2)
- MSMB (microseminoprotein beta)
- MSMO1 (methylsterol monooxygenase 1)
- MUC1 (mucin 1, cell surface associated)
- MVP (major vault protein)
- MYL9 (myosin light chain 9)
- NAT1 (N-acetyltransferase 1)
- NEAT1 (nuclear paraspeckle assembly transcript 1)
- PDZK1IP1 (PDZK1 interacting protein 1)
- PGGHG (protein-glucosylgalactosylhydroxylysine glucosidase)
- PIEZO2 (piezo type mechanosensitive ion channel component 2)
- PRSS23 (serine protease 23)
- QPRT (quinolinate phosphoribosyltransferase)
- RARRES2 (retinoic acid receptor responder 2)
- RETREG1 (reticulophagy regulator 1)
- RHOB (ras homolog family member B)
- RPS4Y1 (ribosomal protein S4 Y-linked 1)
- SCNN1A (sodium channel epithelial 1 subunit alpha)
- SEL1L3 (SEL1L family member 3)
- TSPAN12 (tetraspanin 12)
- UCP2 (uncoupling protein 2)
- USP34 (ubiquitin specific peptidase 34)
- VAMP1 (vesicle associated membrane protein 1)
- VAT1 (vesicle amine transport 1)
- WFDC2 (WAP four-disulfide core domain 2)
- XBP1 (X-box binding protein 1)

Down-regulated or lower (71):
ABCA8, AREG, BIRC5, CCL2, CD36, CD69, CDC20, CDC25B, CDK1, CHI3L1, CHIC2, CKS2, CXCL14, DPYSL3, DUSP4, DUSP6, EGR2, EGR3, EPB41L4B, EZH2, FABP5, GINS1, HBEGF, HEPH, HMGB2,
HOPX, HSPD1, IER3, IGHM, IL13RA2, KIF18B, KIF20A, KLF4, LSM5, MAFF, MALL, MANSC1, MCM4, NFIB, NT5E, PCNA, PDGFRA, PHLDA1, PHLDA2, PLA2G2A, PLAUR, PLK1, PTX3, RFC2, SFRP1,
SLC43A3, SLCO4A1, SMC1A, SNRPB, SOX9, SPINK2, SPRY2, SRPX, STX1A, SUV39H1, TACC3, TFF3, TM4SF1, TMEM158, TMX4, TOP2A, TSPAN4, TSPAN5, VCAN, XIST, YKT6
